Organism: Homo sapiens
Source: Enrichr library LINCS L1000 Chem Pert
Set type: genes differentially expressed after treatment with a drug or compound
Resource: https://clue.io/

Up-regulated or higher (58):
ABCA8, ANK3, AOC1, APOD, C3, CA12, CD24, CFB, CFH, CLU, COL3A1, CRIP1, DCN, DDX3Y, DEPTOR, DUSP22, ECHDC2, ELANE, ELF3, ENPP4, FBN2, HBD, IFI44L, IGFBP6, IKBKB,
LGALS3BP, LTBP3, LTF, MAL, MAN1C1, MVP, MX1, NEAT1, OAS1, P4HTM, PDGFD, PEG3, PIK3R3, PLAAT4, PSAT1, PTX3, PYCARD, RARRES1, RPS4Y1, RTP4, RUNX1, SCNN1A, SELENOP, STOM, TCIM,
TNFSF10, TRIM22, TSC22D3, VAV3, ZDHHC6, ZNF419, ZNF43, ZNF91

Down-regulated or lower (29):
ACTN1, ANXA2, CCN1, CD200, CDKN1A, COCH, COL4A2, DUSP2, G0S2, GAL, HSPA1A, LAMC2, LMCD1, MARCKSL1, MATN2, MMP9, PDGFA, PXDN, RGS4, RGS5, S100A10, SDC2, SLC25A13, STAG3, TFF1,
TGFBI, TPM1, TUBB2A, TUBB6

Gene list: LJP006 BT20 24H-saracatinib-0.37
